Set: 0317956-0000-3969
Species: Homo sapiens
Database: Harmonizome dataset CMAP Signatures of Differentially Expressed Genes for Small Molecules
Set type: small molecule perturbation
Association: gene-small molecule associations by differential expression of gene following small molecule perturbation
Measurement: gene expression by microarray

Increased expression (100):
- UBR2 (ubiquitin protein ligase E3 component n-recognin 2)
- MIER2 (MIER family member 2)
- HS6ST1 (heparan sulfate 6-O-sulfotransferase 1)
- SLC2A5 (solute carrier family 2 member 5)
- PCLO (piccolo presynaptic cytomatrix protein)
- BCL2 (BCL2 apoptosis regulator)
- EXOSC2 (exosome component 2)
- AFF1 (ALF transcription elongation factor 1)
- BATF3 (basic leucine zipper ATF-like transcription factor 3)
- IRF9 (interferon regulatory factor 9)
- SECTM1 (secreted and transmembrane 1)
- CA9 (carbonic anhydrase 9)
- ATG10 (autophagy related 10)
- TFR2 (transferrin receptor 2)
- KITLG (KIT ligand)
- CEP112 (centrosomal protein 112)
- GSDME (gasdermin E)
- OAS1 (2'-5'-oligoadenylate synthetase 1)
- PPARD (peroxisome proliferator activated receptor delta)
- SPRR3 (small proline rich protein 3)
- NUP88 (nucleoporin 88)
- APOC1 (apolipoprotein C1)
- ARHGEF28 (Rho guanine nucleotide exchange factor 28)
- CARD14 (caspase recruitment domain family member 14)
- IFIT3 (interferon induced protein with tetratricopeptide repeats 3)
- IGKV1D-13 (immunoglobulin kappa variable 1D-13)
- CADM4 (cell adhesion molecule 4)
- TEX14 (testis expressed 14, intercellular bridge forming factor)
- PLCH1 (phospholipase C eta 1)
- POU3F4 (POU class 3 homeobox 4)
- IFIT1 (interferon induced protein with tetratricopeptide repeats 1)
- IDI2-AS1 (IDI2 antisense RNA 1)
- REC8 (REC8 meiotic cohesin complex component)
- DAB2 (DAB adaptor protein 2)
- CPN1 (carboxypeptidase N subunit 1)
- GPR63 (G protein-coupled receptor 63)
- HAS1 (hyaluronan synthase 1)
- OSGIN2 (oxidative stress induced growth inhibitor family member 2)
- CRMP1 (collapsin response mediator protein 1)
- SHFL (shiftless antiviral inhibitor of ribosomal frameshifting)
- GYPB (glycophorin B (MNS blood group))
- POLL (DNA polymerase lambda)
- NTRK2 (neurotrophic receptor tyrosine kinase 2)
- DDX60 (DExD/H-box helicase 60)
- SERPINA4 (serpin family A member 4)
- KLK14 (kallikrein related peptidase 14)
- NOS1AP (nitric oxide synthase 1 adaptor protein)
- KCNH6 (potassium voltage-gated channel subfamily H member 6)
- SIRT4 (sirtuin 4)
- EPN1 (epsin 1)
- PCNX2 (pecanex 2)
- TREM2 (triggering receptor expressed on myeloid cells 2)
- CCNG2 (cyclin G2)
- CYP4F12 (cytochrome P450 family 4 subfamily F member 12)
- KRIT1 (KRIT1 ankyrin repeat containing)
- PCDHB11 (protocadherin beta 11)
- VPS37A (VPS37A subunit of ESCRT-I)
- DENND6B (DENN domain containing 6B)
- IFIH1 (interferon induced with helicase C domain 1)
- BCL2L10 (BCL2 like 10)
- CYP2C9 (cytochrome P450 family 2 subfamily C member 9)
- IFI27 (interferon alpha inducible protein 27)
- SKP2 (S-phase kinase associated protein 2)
- SPTBN1 (spectrin beta, non-erythrocytic 1)
- BRME1 (break repair meiotic recombinase recruitment factor 1)
- PLA2G7 (phospholipase A2 group VII)
- AFDN (afadin, adherens junction formation factor)
- ANKMY1 (ankyrin repeat and MYND domain containing 1)
- IGFBP3 (insulin like growth factor binding protein 3)
- TLR8 (toll like receptor 8)
- BUB1 (BUB1 mitotic checkpoint serine/threonine kinase)
- ATP11A (ATPase phospholipid transporting 11A)
- PNMA3 (PNMA family member 3)
- DST (dystonin)
- PDZD2 (PDZ domain containing 2)
- SPTA1 (spectrin alpha, erythrocytic 1)
- SARDH (sarcosine dehydrogenase)
- KIF25 (kinesin family member 25)
- SNHG14 (small nucleolar RNA host gene 14)
- KIAA0040 (KIAA0040)
- NR6A1 (nuclear receptor subfamily 6 group A member 1)
- SERPINA1 (serpin family A member 1)
- NOX5 (NADPH oxidase 5)
- TNFSF10 (TNF superfamily member 10)
- MPP2 (MAGUK p55 scaffold protein 2)
- PAX2 (paired box 2)
- SLC4A7 (solute carrier family 4 member 7)
- TMEM259 (transmembrane protein 259)
- CD8A (CD8 subunit alpha)
- CASP10 (caspase 10)
- SULF1 (sulfatase 1)
- HLA-DOA (major histocompatibility complex, class II, DO alpha)
- PLD1 (phospholipase D1)
- MST1R (macrophage stimulating 1 receptor)
- PCDH12 (protocadherin 12)
- BTN2A2 (butyrophilin subfamily 2 member A2)
- SSX3 (SSX family member 3)
- PKNOX2 (PBX/knotted 1 homeobox 2)
- PLCE1 (phospholipase C epsilon 1)
- BMP8A (bone morphogenetic protein 8a)

Decreased expression (100):
ADGRE1, AHSP, ALPK1, ALS2CL, AP1S1, ARHGAP4, B3GNT3, BRINP2, C10orf95, CALHM2, CCN2, CDK18, CDKN2D, CEND1, CIC, CILP, CLBA1, CORT, CPNE7, CUEDC1, CYP17A1, DAGLA, DNAI4, DUSP4, DUSP5,
EEF2KMT, EGR3, EPHA2, EPHB6, EPPK1, FFAR2, FLJ22184, FOSL1, FOXC1, FOXI1, GABRB2, GNG4, GPR143, GPR3, H4C1, HMOX1, HROB, HS3ST3A1, HYMAI, IER5, IFI35, IL1RAPL2, IL4R, IQSEC2, KCNMB1,
KCNN1, KRI1, KRT15, KRT83, LIF, MAFF, MAPK8IP1, MCTP1, N4BP3, NDOR1, NOD2, NPFFR1, NPY4R, OR1D2, OR2F1, OSGIN1, PFKFB3, PIPOX, PLA2G4C, POPDC3, PRF1, PSCA, PTPRM, RAB36, RAD54L2,
RASGRP1, RGS19, RIN1, RPH3A, RUSC2, SCGB2A2, SETBP1, SGCE, SGCG, SH3TC1, SIDT1, SIPA1, SKI, SLC2A9, SPINK5, TAOK1, TAS2R1, TEP1, TLR1, TNS2, TNS3, UPP1, VGF, VPS9D1, ZDHHC14
